# CPC014 HEPG2 6H-ei-328-10.0

Organism: Homo sapiens
Source: Enrichr library LINCS L1000 Chem Pert
Set type: genes differentially expressed after treatment with a drug or compound
Resource: https://clue.io/

Up-regulated or higher (43):
- BBS4 (Bardet-Biedl syndrome 4)
- PTK2B (protein tyrosine kinase 2 beta)
- LOXL1 (lysyl oxidase like 1)
- ADCY2 (adenylate cyclase 2)
- HEBP1 (heme binding protein 1)
- CLDN7 (claudin 7)
- CYLD (CYLD lysine 63 deubiquitinase)
- NR0B2 (nuclear receptor subfamily 0 group B member 2)
- SLC5A6 (solute carrier family 5 member 6)
- AMZ2 (archaelysin family metallopeptidase 2)
- ERLIN1 (ER lipid raft associated 1)
- CD81 (CD81 molecule)
- ANKRD12 (ankyrin repeat domain 12)
- ABHD2 (abhydrolase domain containing 2, acylglycerol lipase)
- CDHR1 (cadherin related family member 1)
- TLCD3A (TLC domain containing 3A)
- NR0B1 (nuclear receptor subfamily 0 group B member 1)
- ITSN1 (intersectin 1)
- NUDT7 (nudix hydrolase 7)
- TBC1D1 (TBC1 domain family member 1)
- ASPN (asporin)
- EP300 (EP300 lysine acetyltransferase)
- BIRC2 (baculoviral IAP repeat containing 2)
- CLN3 (CLN3 lysosomal/endosomal transmembrane protein, battenin)
- COQ8A (coenzyme Q8A)
- CRYGC (crystallin gamma C)
- HLTF (helicase like transcription factor)
- MELK (maternal embryonic leucine zipper kinase)
- ARL4C (ARF like GTPase 4C)
- CBFA2T2 (CBFA2/RUNX1 partner transcriptional co-repressor 2)
- AURKA (aurora kinase A)
- BACE1 (beta-secretase 1)
- EPS8L2 (EPS8 signaling adaptor L2)
- ARID4A (AT-rich interaction domain 4A)
- PMVK (phosphomevalonate kinase)
- DICER1 (dicer 1, ribonuclease III)
- PHGDH (phosphoglycerate dehydrogenase)
- C5 (complement C5)
- HNF4A (hepatocyte nuclear factor 4 alpha)
- HLF (HLF transcription factor, PAR bZIP family member)
- BTD (biotinidase)
- BNC2 (basonuclin zinc finger protein 2)
- BHMT (betaine--homocysteine S-methyltransferase)

Down-regulated or lower (34):
- ATP6V0E1 (ATPase H+ transporting V0 subunit e1)
- TRPM3 (transient receptor potential cation channel subfamily M member 3)
- ATP9A (ATPase phospholipid transporting 9A)
- RREB1 (ras responsive element binding protein 1)
- ST8SIA3 (ST8 alpha-N-acetyl-neuraminide alpha-2,8-sialyltransferase 3)
- AFF1 (ALF transcription elongation factor 1)
- PPIA (peptidylprolyl isomerase A)
- CD7 (CD7 molecule)
- HNRNPA3 (heterogeneous nuclear ribonucleoprotein A3)
- KIAA0509
- PLA2G15 (phospholipase A2 group XV)
- ST7 (suppression of tumorigenicity 7)
- ITGB5 (integrin subunit beta 5)
- WSB1 (WD repeat and SOCS box containing 1)
- TCF12 (transcription factor 12)
- TMEM8B (transmembrane protein 8B)
- NRP1 (neuropilin 1)
- IL13RA1 (interleukin 13 receptor subunit alpha 1)
- EFCAB11 (EF-hand calcium binding domain 11)
- MYL9 (myosin light chain 9)
- DAXX (death domain associated protein)
- ATP2A3 (ATPase sarcoplasmic/endoplasmic reticulum Ca2+ transporting 3)
- LILRB3 (leukocyte immunoglobulin like receptor B3)
- LINC01565 (long independently transcribed non-coding RNA 1565)
- CLSTN1 (calsyntenin 1)
- IFT74 (intraflagellar transport 74)
- TANC2 (tetratricopeptide repeat, ankyrin repeat and coiled-coil containing 2)
- PPFIBP2 (PPFIB scaffold protein 2)
- COPE (coat protein complex I subunit epsilon)
- TBC1D31 (TBC1 domain family member 31)
- GATA3 (GATA binding protein 3)
- EPAS1 (endothelial PAS domain protein 1)
- PTPN22 (protein tyrosine phosphatase non-receptor type 22)
- PKLR (pyruvate kinase L/R)
